Organism: Rattus norvegicus
Source: Enrichr library Drug Perturbations from GEO
Set type: genes differentially expressed after treatment with a drug or compound
Resource: http://www.ncbi.nlm.nih.gov/geo/

Up-regulated or higher (328):
Aard, Acta2, Adamts5, GPR115, Adora2b, Ahsp, Akr7a3, Alas2, Aldh1a3, Alox15, Ambn, Amelx, Angptl4, Antxr1, Apobec1, Areg, Arg2, Arl15, Armcx5, Asf1b, Aspn, Ass1, Atp6v0a1, Bak1, Bcar3,
Bcat1, Bcl2a1, Bcl3, Bcl7c, Bend5, Bex4, Bhlhe41, Bmper, Bub1, C1qtnf3, Cacnb3, Calb1, Calcb, Camp, Casp1, Ccl11, Ccl2, Ccl3, Ccna2, Ccne1, Ccrl2, Cd302, Cd5, Cd52, Cd86,
Cdca3, Cdkn1a, Cenpk, Cenpw, Chst12, Cidea, Clca2, Clca4, Clca4l, Clcnkb, Cldn1, Cldn7, Clec11a, Clmp, Cmah, Col3a1, Col8a2, Colec12, Comp, Copz1, Crispld2, Csf3r, Ctnna2, Cwh43, Cxadr,
Cxcl10, Cxcl11, Cxcl14, Cxcl2, Cyp11a1, Cyp1b1, Dhrs9, Dlx3, Duox2, Dusp2, Dusp4, E2f1, E2f8, Ebi3, Ect2, Ednrb, Efhd2, Enpp2, Epdr1, Ethe1, Fa2h, Faim2, Fosb, Foxm1, G0s2,
Gbp2, Gbp4, Gfi1b, Ggt1, Ghrl, Gjb6, Gp2, Gpatch8, Gpm6a, Gpx3, Grpr, Gstm5, Gucy2c, Gulp1, Gzmk, Hbe2, Hbq1, Hmx1, Hpd, Hpgds, Ifit2, Ifit3, Igfbp4, Igg-2a, Il12a,
Il18bp, Il1a, Il1b, Il1r2, Il1rn, Il6, Irgm, Isg15, Kap, Kif15, Klf4, Klra22, Klrb1b, Klrd1, Kprp, Krt1, Krt23, Krt4, Krtap13-2, Lama3, Lamc2, Lap3, Lat, Lce1d, Lfng,
Lgals7, Lilrb4, Hbbl1, Iglc1, LOC100365715, LOC100910973, Nxpe4, LOC100912470, Lypd8l1, Hba-a3, LOC290071, Gpr15lg, Serpina3l, RT1-T24-4, LOC678910, LOC679475, Lcnl, Tmc6, Hbb-bt, LOC689723, LOC690768, Saal1, Loricrin, Lpo, Lum,
Ly6al, Ly6c, Ly96, Lypd3, Lypd8, Mab21l3, Mal, Mall, Mapk6, Marcksl1, Matn1, Matn3, Mcpt8, Megf6, Mfap2, Coxfa4l3, Mki67, Mlf2, Mmp13, Mmp7, Mmp9, Mon1b, Moxd1, Ms4a8, Muc13,
Muc4, Mx1, Mypop, Ncaph, Ncf4, Ndn, Nfkbid, Nog, Nos2, Npffr2, Nr1d1, Nr1d2, Ca2, Nts, Oasl, Ocm, Olr59, Pcdh1, Pclaf, Pcyox1, Pde3b, Pde4b, Pde5a, Pde6g, Pde6h,
Pfkl, Phf11, Phlda1, Pinlyp, Pitx2, Pla2g2a, Plac8, Plat, Plek, Plet1, Pllp, Pole2, Postn, Pou2af1, Prdm1, Prnd, Proser3, Prss27, Prss32, Ptgs2, Ptprv, Rab11fip1, Rac2, Rbp2, Rec114,
Reep2, Reg3b, Reg3g, Relt, Rflna, Ecrg4, Urah, Clmb, RGD1562704, Lce3fl1, Ripk3, Ripply3, Rps6ka3, Rrm2, RT1-Bb, RT1-CE12, S100a4, S100a8, S100a9, S100g, Samd4a, Samhd1, Sapcd2, Scaf1, Scara5,
Scel, Selenow, Serpinb12, Serping1, Sgcg, Sh3bgrl3, Shisa3, Slc25a35, Slc26a1, Slc28a3, Slc39a4, Slc39a8, Slc40a1, Slc6a14, Slc6a18, Slc9b2, Slpi, Smc2, Smim24, Sp2, Spp1, Spryd3, Sptssb, Srpx, St3gal1,
Stx11, Sult1c2a, Syt10, Tacstd2, Tafa4, Tenm3, Tfpi2, Tfrc, Thbs2, Thy1, Tlcd5, Tlr2, Tmem109, Tmem135, Tmem179, Tnfrsf12a, Tnfrsf9, Tnn, Tnni1, Trip13, Tuba8, Ubd, Ubxn8, Upp1, Vom2r40,
Vom2r45, Ybx2, Zbp1

Down-regulated or lower (272):
A1bg, Aass, Abca8a, Abcb1b, Abcc5, Abcd2, Abhd14a, Acadsb, Acta1, Adgrf5, Adh1c, Aldh6a1, Ankrd33b, Aox1, Aox4, Apba3, Ascl3, Asgr1, Asgr2, Aspa, Nat8f3, Atf2, Atp1a2, Atp2a3, Atp6v1g3,
Azgp1, Barx1, Bcas1, Bcat2, Bhlha15, Bmal1, Bpifb4, Bpifb6, C2cd4b, Cabs1, Cadps2, Catsperz, Ccdc17, Ccl20, Ccl21, Cd163, Cdhr4, Cimap1a, Cimap1b, Cirbp, Ckm, Cldn10, Cldn5, Clstn2, Clu,
Cnfn, Comt, Creb3l4, Cry1, Cryab, Csn3, Cspg5, Ctnnal1, Cyp1a2, Cyp2e1, Cyp2t1, Dclre1a, Ddit4, Dhtkd1, Dmkn, Dnah7, Dnase1, Dpyd, Dpys, Dsg1, Dtwd1, Echdc2, Edn2, Egf, Ehf,
Eml2, Eogt, Ereg, Errfi1, Etv1, Etv4, F5, Fabp4, Fabp5, Fabp7, Faim, Fam110c, Fam227a, Fam81a, Fat2, Fbp1, Fbp2, Fhit, Fkbp11, Fmo2, Folr1, Foxe1, Fut1, Glb1l2, Gosr1,
Gpx6, Gsta5, Gys2, Hps6, Hspb1, Hsph1, Htr5b, Ibtk, Ice2, Irs2, Jchain, Kansl2, Kcne1, Kcnn4, Klhl41, Klkb1, Krt10, Krt17, Krt24, Krtdap, Lcat, Lman2l, Lmcd1, Lmf1, LOC100359980,
Adcy9, LOC102550510, LOC100910573, LOC100911349, Clec3b, LOC100912205, LOC100912446, LOC102554630, LOC259245, Mup4l1, LOC366772, Tcim, LOC686380, Lpal2, Prp2l2, Ly6g6c, Mafg, Mbp, Me3, Mef2b, Meis1, Mia, Mmel1, Mmrn1, Mobp,
Mrc1, Msh3, Msra, Muc5ac, Mup5, Myl1, Myl4, Myom2, Nacad, Ncam2, Ndrg2, Nfil3, Nkain3, Nmnat1, Nmrk1, Nr4a2, Nr4a3, Nucb2, Obp3, Ogfod3, Olig1, Or7a38c, Ooep, Oplah, Osgepl1,
Otud4, Nupr1, Pbsn, Pcca, Pcp4, Pde1c, Pde4a, Pdk4, Pgr, Phtf2, Pim3, Pip, Pitx1, Plcb4, Plcg2, Pms1, Ppp1r14a, Prkacb, Prkd1, Np4, Pter, Pycr1, Rab26, Rab27b, Rab4a,
Rasl11b, Rassf6, Rbm43, Rcan1, Reln, Rfx8, Glal, Cplane1, Elapor1, Inhca, RGD1311300, C20h6orf15, C18h5orf46, RGD1565629, Khdc4, Rgr, Rhbdd1, Rnf182, Rpl7, Rprm, Rsph3, Rsrp1, Rtel1, Rtn2, S100a1,
Sbsn, Scg3, Scgb2a1, Serpinb3a, Simc1, Skic3, Slc22a3, Slc25a14, Slc31a2, Slc37a2, Slc4a11, Slc5a11, Slc6a6, SLCO1A2, Smco4, Sox10, Sprr3, Spry3, Stab1, Stap1, Sult1a1, Sval2, Svip, Sytl3, Tesc,
Tgm1, Tgm5, Them5, Tle1, Tle2, Tmed3, Tmod2, Tmprss11d, Tnfsf13, Tnnt1, Tpd52l1, Trim45, Tsc22d3, Ttll7, Ube2w, Upk3bl1, Urb1, Usp43, Wdr17, Wfdc18, Xrcc2, Zfc3h1

Gene list: formaldehyde 712 rat GSE7002 sample 3547
Study: GSE7002
